Organism: Homo sapiens
Source: Harmonizome dataset LINCS L1000 CMAP Signatures of Differentially Expressed Genes for Small Molecules
Set type: small molecule perturbation
Association: gene-small molecule associations by differential expression of gene following small molecule perturbation
Measurement: gene expression by L1000 assay

Increased expression (92):
- A2M (alpha-2-macroglobulin)
- ACKR3 (atypical chemokine receptor 3)
- ADM (adrenomedullin)
- AEBP1 (AE binding protein 1)
- AMIGO2 (adhesion molecule with Ig like domain 2)
- ARG2 (arginase 2)
- ASPN (asporin)
- ATF3 (activating transcription factor 3)
- ATM (ATM serine/threonine kinase)
- CASP1 (caspase 1)
- CD200 (CD200 molecule)
- CD40 (CD40 molecule)
- CD84 (CD84 molecule)
- CLEC2B (C-type lectin domain family 2 member B)
- CLEC5A (C-type lectin domain containing 5A)
- CLEC7A (C-type lectin domain containing 7A)
- COG7 (component of oligomeric golgi complex 7)
- COL1A2 (collagen type I alpha 2 chain)
- COL3A1 (collagen type III alpha 1 chain)
- COL4A6 (collagen type IV alpha 6 chain)
- CPE (carboxypeptidase E)
- CPQ (carboxypeptidase Q)
- CXCR4 (C-X-C motif chemokine receptor 4)
- DENND1B (DENN domain containing 1B)
- DIPK1A (divergent protein kinase domain 1A)
- EDNRA (endothelin receptor type A)
- FCGBP (Fc gamma binding protein)
- FCGR2B (Fc gamma receptor IIb)
- FILIP1L (filamin A interacting protein 1 like)
- FLT1 (fms related receptor tyrosine kinase 1)
- FRZB (frizzled related protein)
- FXYD6 (FXYD domain containing ion transport regulator 6)
- GCLC (glutamate-cysteine ligase catalytic subunit)
- GSDME (gasdermin E)
- GUCY1A1 (guanylate cyclase 1 soluble subunit alpha 1)
- H4C3 (H4 clustered histone 3)
- HLA-DQA1 (major histocompatibility complex, class II, DQ alpha 1)
- HLA-DQB1 (major histocompatibility complex, class II, DQ beta 1)
- HSD17B6 (hydroxysteroid 17-beta dehydrogenase 6)
- IFI16 (interferon gamma inducible protein 16)
- IFNAR1 (interferon alpha and beta receptor subunit 1)
- IGF1 (insulin like growth factor 1)
- IGFBP5 (insulin like growth factor binding protein 5)
- INSM1 (INSM transcriptional repressor 1)
- KRT23 (keratin 23)
- LPAR6 (lysophosphatidic acid receptor 6)
- LTB (lymphotoxin beta)
- LYZ (lysozyme)
- MKNK1 (MAPK interacting serine/threonine kinase 1)
- MMP9 (matrix metallopeptidase 9)
- MSMB (microseminoprotein beta)
- MXRA5 (matrix remodeling associated 5)
- NOX4 (NADPH oxidase 4)
- NPIPB3 (nuclear pore complex interacting protein family member B3)
- NR1H2 (nuclear receptor subfamily 1 group H member 2)
- NUPR1 (nuclear protein 1, transcriptional regulator)
- ORC1 (origin recognition complex subunit 1)
- PIGB (phosphatidylinositol glycan anchor biosynthesis class B)
- PIK3CA (phosphatidylinositol-4,5-bisphosphate 3-kinase catalytic subunit alpha)
- PLA2G4A (phospholipase A2 group IVA)
- PLEKHM1 (pleckstrin homology and RUN domain containing M1)
- PMM2 (phosphomannomutase 2)
- PRUNE2 (prune homolog 2 with BCH domain)
- PSMF1 (proteasome inhibitor subunit 1)
- PTK2B (protein tyrosine kinase 2 beta)
- RGCC (regulator of cell cycle)
- RGS16 (regulator of G protein signaling 16)
- RGS5 (regulator of G protein signaling 5)
- RNASE1 (ribonuclease A family member 1, pancreatic)
- RNASE6 (ribonuclease A family member 6)
- RTN1 (reticulon 1)
- SAT1 (spermidine/spermine N1-acetyltransferase 1)
- SCGB1D2 (secretoglobin family 1D member 2)
- SCGB2A1 (secretoglobin family 2A member 1)
- SELENBP1 (selenium binding protein 1)
- SERPINF1 (serpin family F member 1)
- SLC6A8 (solute carrier family 6 member 8)
- SNCAIP (synuclein alpha interacting protein)
- SPON2 (spondin 2)
- SSPN (sarcospan)
- TENT4A (terminal nucleotidyltransferase 4A)
- THBS1 (thrombospondin 1)
- THBS2 (thrombospondin 2)
- TMEM158 (transmembrane protein 158)
- TNFRSF21 (TNF receptor superfamily member 21)
- TRIB3 (tribbles pseudokinase 3)
- VEGFA (vascular endothelial growth factor A)
- XIST (X inactive specific transcript)
- YIPF6 (Yip1 domain family member 6)
- ZNF264 (zinc finger protein 264)
- ZNF274 (zinc finger protein 274)
- ZNF83 (zinc finger protein 83)

Decreased expression (59):
- 1060P11.3
- ACSL1 (acyl-CoA synthetase long chain family member 1)
- AGTR1 (angiotensin II receptor type 1)
- ANXA6 (annexin A6)
- APOD (apolipoprotein D)
- ARPP19 (cAMP regulated phosphoprotein 19)
- BAG2 (BAG cochaperone 2)
- BMERB1 (bMERB domain containing 1)
- CD59 (CD59 molecule (CD59 blood group))
- CDH2 (cadherin 2)
- CDKN1C (cyclin dependent kinase inhibitor 1C)
- CDKN2A (cyclin dependent kinase inhibitor 2A)
- CFLAR (CASP8 and FADD like apoptosis regulator)
- CKS2 (CDC28 protein kinase regulatory subunit 2)
- CLU (clusterin)
- COCH (cochlin)
- CTSG (cathepsin G)
- CYBA (cytochrome b-245 alpha chain)
- CYFIP2 (cytoplasmic FMR1 interacting protein 2)
- DHCR24 (24-dehydrocholesterol reductase)
- ECPAS (Ecm29 proteasome adaptor and scaffold)
- EIF5A (eukaryotic translation initiation factor 5A)
- GOLGA8A (golgin A8 family member A)
- HOMER1 (homer scaffold protein 1)
- HOXA5 (homeobox A5)
- HOXC6 (homeobox C6)
- IGF1R (insulin like growth factor 1 receptor)
- IL6ST (interleukin 6 cytokine family signal transducer)
- JPT1 (Jupiter microtubule associated homolog 1)
- LEPR (leptin receptor)
- MEGF9 (multiple EGF like domains 9)
- MLF1 (myeloid leukemia factor 1)
- MSMO1 (methylsterol monooxygenase 1)
- NFIB (nuclear factor I B)
- NOTCH2 (notch receptor 2)
- OXTR (oxytocin receptor)
- PRPF4 (pre-mRNA splicing tri-snRNP complex factor PRPF4)
- PRSS2 (serine protease 2)
- PRSS3 (serine protease 3)
- PTX3 (pentraxin 3)
- QDPR (quinoid dihydropteridine reductase)
- RARRES1 (retinoic acid receptor responder 1)
- REEP5 (receptor accessory protein 5)
- RPS26 (ribosomal protein S26)
- S100A10 (S100 calcium binding protein A10)
- SACS (sacsin molecular chaperone)
- SFN (stratifin)
- STOM (stomatin)
- STXBP1 (syntaxin binding protein 1)
- TCN1 (transcobalamin 1)
- TFAP2B (transcription factor AP-2 beta)
- TGFBR2 (transforming growth factor beta receptor 2)
- TM4SF1 (transmembrane 4 L six family member 1)
- TNC (tenascin C)
- TPD52L1 (TPD52 like 1)
- TXN (thioredoxin)
- UCHL1 (ubiquitin C-terminal hydrolase L1)
- UGCG (UDP-glucose ceramide glucosyltransferase)
- ZBTB18 (zinc finger and BTB domain containing 18)

Gene list: BRD-A14395271_MESORIDAZINE_HA1E_24.0_h_10.0_um
